Thiazovivin
Homo sapiens, Enrichr library LINCS L1000 Chem Pert Consensus Sigs

Set type: genes differentially expressed after treatment with a drug or compound
Resource: https://maayanlab.cloud/sigcom-lincs/#/Download

Up-regulated or higher (248):
HSDL2, MRPS16, TTC3, PCSK1, ALDH7A1, CDC42EP4, GAA, STUB1, GAS1, HLA-DPB1, GPX7, TNNT1, PRKDC, HIGD1A, COG2, GRIA2, COQ2, TRIB3, RCAN2, HERPUD1, FCGRT, PLEKHF2, ROBO1, HLA-DQB1, ST13,
FCHSD2, PDLIM3, SPON1, HS2ST1, VPS13C, ATP2A2, TASP1, MCFD2, NCOA1, PLLP, RIOX2, CP, C2CD5, PCP4, WASHC4, SNAP25, IBTK, PTGER3, ACSF2, MDK, SYBU, SLC16A5, HSD11B1, EVI2A, GRAMD1C,
TMPRSS3, LACTB2, PDGFC, PHYH, MXRA5, TYMS, LYPD1, TNFRSF10B, PTPRG, NARS2, NPTX2, CHL1, RARRES2, KCTD14, KCNJ15, GATM, CASP7, CFI, S100P, ALG8, OSBPL8, SLC38A1, BLNK, SLC25A15, PSAT1,
TIMM17B, CD74, CIRBP, TSPAN7, TNNC1, PRPF4, ODC1, PEG3, TBL1X, DMXL1, IRF8, EPS8, KCTD12, PLN, ZFYVE16, TMEM176B, ANXA6, HOXB6, PLCB1, RHOB, SELENOP, ZBTB18, ASNS, YBX3, COL5A2,
PID1, SPRY2, MSLN, SLC7A1, COPS7A, MB, DKK3, NLGN4X, TRIB2, CSPG5, THAP12, IDO1, SLC25A32, MOCOS, IL1RAP, SUB1, GPX2, IRF7, OBSL1, TSPAN8, GSS, BASP1, AKAP7, CXCL9, DES,
PCCB, SGPL1, MRPL33, IFRD2, MZB1, ABHD6, VCAN, ITPRID2, LMO2, GAD1, LGALS2, IMPA2, PLGRKT, IFI44L, AHR, CDC7, AASDHPPT, ALOX5, RNASE6, PAN2, MEIS1, RRS1, EIF5A, DACH1, RTN2,
SERPINF1, CADPS2, TMX4, GAB2, GLRB, IGF1, ERLIN1, LY86, GOT1, ACAT1, PCK2, HLA-DPA1, RIDA, STEAP1, ACAA1, MS4A6A, SPARC, RAB13, OLFML3, CPB1, PYROXD1, SERPINB1, PMS1, VAMP5, EPHA3,
NEFH, CLDN10, RCN1, SERPINI1, MUC16, TPBG, RBP1, TGFA, MBOAT7, PRKCB, RUNX1, ZFPM2, GALNT6, C2CD2, SELENOW, TAGLN, PTGES, MSANTD2, CRISPLD2, AGAP1, NACC2, HEY1, MARCKSL1, PHB2, BCAT1,
CACNA2D3, HNMT, GGH, LYZ, ERBIN, KLHL9, SHMT2, TFPI2, SERPINA1, SIK1, RUVBL1, SYT1, CLNS1A, SLC19A2, FTSJ1, CXCL2, VCAM1, HOXB2, SCML1, HAL, WASF1, PSMB9, CHST2, PAAF1, IFI44,
ANXA4, DHRS2, TIMM8B, TPM2, MPZL2, FOXA1, SMAD1, GAS2, NREP, POU2AF1, SATB2, FKBP11, ITGAV, NOTCH3, PAK1, DDIT4, PPIP5K2, ERLIN2, LSM5, ENPP2, SLC35A2, RAB20, NR4A2

Down-regulated or lower (247):
ABCC1 ABLIM1 ACTB ADH1B ADIPOQ ADM AK1 ALDH1A1 ALDOA ALDOC APOD AQP1 ARL6IP1 ARL6IP5 ARMCX6 ASS1 ATP6V0C ATP6V1F ATP6V1G1 AZU1 BCAP31 BCL2A1 BEX3 BMP2 BMP4
BMP6 CAPNS1 CCDC28A CCL8 CD34 CD55 CD59 CD9 CDK14 CEACAM1 CEACAM6 CENPF CHI3L1 CHIT1 CIDEA CKS2 CLEC2B CLIC3 CLU COG5 COG7 COL9A3 CRABP1 CREB5 CRISP3
CRYAB CSDE1 CSF2RB CSGALNACT1 CSNK1A1 CTSD CYP1B1 CYP27A1 CYP27B1 CYP51A1 DAD1 DCT DEPP1 DHX40 DNAJC2 DNM1L DRC9 DUOX2 E2F2 ECM1 EFHD1 EGR1 ELANE ELF5 ELL2
ELOB EMC3 EN1 EPCAM FABP4 FBLN5 FCGBP FHL1 FIS1 FSD1 G6PD GABRP GADD45B GAL GDE1 GLA GLS GOLGA8A GOLGA8H GPI GPRC5B GPX4 GSPT1 GTF2H3 HK2
HMBOX1 HMG20B HMGCS1 HMOX1 HSD17B7 HSP90AA1 ID2 ID3 IDS IGFBP5 IGFBP6 IGLL1 IGSF3 IKBKE IKZF1 ITPKB KLF5 KRT14 KRT16 KRT17 KRT6A KRT6B KRT81 LAPTM5 LBP
LCMT1 LITAF LOX LPIN1 LPL LRRN3 LTB LTF MAGEA3 MAGEA6 MAMLD1 MAOA MAP7 MFSD12 MIA MITF MMP1 MMP8 MMP9 MMRN1 MT1E MT1G MT1X MUC5B MYCN
NARF NDRG1 NES NFATC3 NKX2-1 NMB NPIPB3 NPR3 NPY ODAM OFD1 OXA1L PCOLCE2 PCYOX1 PDCD4 PDGFRL PDXDC1 PEG10 PERP PGD PHLDA1 PHLDA2 PIM1 PLA2G4C PLCB4
PLIN1 PMEPA1 POLR2J2 PPL PPP1R1A PRDX1 PRG2 PRKCD PRPS1 PRTN3 PSME4 PTGS2 PTHLH PTTG1 RASGRP1 RBM34 RBMS1 RBP4 RELB RET RFTN1 RGS16 RHOBTB3 RNF19A RNPS1
ROPN1B RPL10 RSAD2 S100A11 S100A7 S100A8 S100A9 S100B SAT1 SCD SCN3A SDCBP SERPINB5 SFRP1 SLC17A5 SLC27A2 SLC2A1 SLPI SOD3 SOX10 SPINK2 SPRR1B SQOR ST3GAL1 STOM
TAX1BP1 TECR TFF3 TG TGFBR3 TIMP4 TKT TM4SF1 TMCC2 TMEM248 TMEM255A TPST1 TRMT2B TSPO TUBB TXNIP UBE2I UTRN WDR26 XPO7 YJU2 ZNHIT1
